Abiraterone acetate_SW480
Homo sapiens, Harmonizome dataset Tahoe Therapeutics Tahoe 100M Perturbation Atlas

Abiraterone acetate perturbation in SW480 cell line (Tahoe Therapeutics)

Set type: drug perturbation
Association: gene-drug perturbation associations by differential expression of gene following drug perturbation
Measurement: gene expression by RNA-seq

Increased expression (100):
- PLEC (plectin)
- NAV2 (neuron navigator 2)
- SLC2A3 (solute carrier family 2 member 3)
- SLC2A1 (solute carrier family 2 member 1)
- ROBO2 (roundabout guidance receptor 2)
- AKAP12 (A-kinase anchoring protein 12)
- ANO1 (anoctamin 1)
- SDK1 (sidekick cell adhesion molecule 1)
- HSP90AA1 (heat shock protein 90 alpha family class A member 1)
- KRT18 (keratin 18)
- GNPDA1 (glucosamine-6-phosphate deaminase 1)
- RPL3 (ribosomal protein L3)
- MRPS6 (mitochondrial ribosomal protein S6)
- NDRG1 (N-myc downstream regulated 1)
- INTS6 (integrator complex subunit 6)
- EIF4H (eukaryotic translation initiation factor 4H)
- ITGB4 (integrin subunit beta 4)
- ASPH (aspartate beta-hydroxylase)
- MYH9 (myosin heavy chain 9)
- ACTN1 (actinin alpha 1)
- HSPA8 (heat shock protein family A (Hsp70) member 8)
- SLC5A3 (solute carrier family 5 member 3)
- FLNA (filamin A)
- FLNB (filamin B)
- MSN (moesin)
- LOC112694756 (uncharaterized LOC112694756)
- SRRM2 (serine/arginine repetitive matrix 2)
- NTSR1 (neurotensin receptor 1)
- IGFBP3 (insulin like growth factor binding protein 3)
- TNS4 (tensin 4)
- PPP1R15A (protein phosphatase 1 regulatory subunit 15A)
- SET (SET nuclear proto-oncogene)
- DDIT4 (DNA damage inducible transcript 4)
- BACE2 (beta-secretase 2)
- MPRIP (myosin phosphatase Rho interacting protein)
- FOSL1 (FOS like 1, AP-1 transcription factor subunit)
- ZFP36L1 (ZFP36 like 1 zinc finger CCCH-type)
- CDH13 (cadherin 13)
- ZMIZ1 (zinc finger MIZ-type containing 1)
- PRRC2A (proline rich coiled-coil 2A)
- TPM3 (tropomyosin 3)
- NCOR2 (nuclear receptor corepressor 2)
- HNRNPA1 (heterogeneous nuclear ribonucleoprotein A1)
- GBE1 (1,4-alpha-glucan branching enzyme 1)
- RPL35A (ribosomal protein L35a)
- MCL1 (MCL1 apoptosis regulator, BCL2 family member)
- HDGF (heparin binding growth factor)
- IGF2 (insulin like growth factor 2)
- FTH1 (ferritin heavy chain 1)
- DNAJC15 (DnaJ heat shock protein family (Hsp40) member C15)
- HMGA1 (high mobility group AT-hook 1)
- RPS3 (ribosomal protein S3)
- VEGFA (vascular endothelial growth factor A)
- SLC16A3 (solute carrier family 16 member 3)
- LAMA5 (laminin subunit alpha 5)
- SYNE3 (spectrin repeat containing nuclear envelope family member 3)
- EIF4G1 (eukaryotic translation initiation factor 4 gamma 1)
- STC2 (stanniocalcin 2)
- MYOF (myoferlin)
- LMNA (lamin A/C)
- POTEF (POTE ankyrin domain family member F)
- NUMA1 (nuclear mitotic apparatus protein 1)
- PTPRJ (protein tyrosine phosphatase receptor type J)
- PFN1 (profilin 1)
- TPM4 (tropomyosin 4)
- CEMIP (cell migration inducing hyaluronidase 1)
- CCND1 (cyclin D1)
- SF3B1 (splicing factor 3b subunit 1)
- LRMDA (leucine rich melanocyte differentiation associated)
- CLSTN2 (calsyntenin 2)
- PTPRN2 (protein tyrosine phosphatase receptor type N2)
- PKM (pyruvate kinase M1/2)
- CBX5 (chromobox 5)
- SLCO4A1 (solute carrier organic anion transporter family member 4A1)
- SEPTIN9 (septin 9)
- VCL (vinculin)
- CD44 (CD44 molecule (IN blood group))
- CADM1 (cell adhesion molecule 1)
- GULP1 (GULP PTB domain containing engulfment adaptor 1)
- EEF2 (eukaryotic translation elongation factor 2)
- ANXA3 (annexin A3)
- BCL9L (BCL9 like)
- KTN1 (kinectin 1)
- ARRDC3 (arrestin domain containing 3)
- FOSL2 (FOS like 2, AP-1 transcription factor subunit)
- TNIK (TRAF2 and NCK interacting kinase)
- RAD51B (RAD51 paralog B)
- EEF1A1 (eukaryotic translation elongation factor 1 alpha 1)
- RPL29 (ribosomal protein L29)
- TNIP1 (TNFAIP3 interacting protein 1)
- EPHA2 (EPH receptor A2)
- UBAP2 (ubiquitin associated protein 2)
- ZNF704 (zinc finger protein 704)
- HUWE1 (HECT, UBA and WWE domain containing E3 ubiquitin protein ligase 1)
- JUP (junction plakoglobin)
- EGFR (epidermal growth factor receptor)
- MT2A (metallothionein 2A)
- CSMD3 (CUB and Sushi multiple domains 3)
- BNIP3L (BCL2 interacting protein 3 like)
- ERO1A (endoplasmic reticulum oxidoreductase 1 alpha)

Decreased expression (100):
GAPDH, NKD1, SYT1, LMO7, ITPR2, DCBLD2, PTPN14, MYCBP2, RBM39, SEMA3A, OXR1, PGK1, ETNK1, ROBO1, AOPEP, JMJD1C, RPS24, THOC2, RUNX1, GCC2, PDE4D, TNS3, NF1, CALM2, VMP1,
IARS1, HSP90B1, RPS27A, PTMA, GLG1, RAD21, DLG1, NAP1L1, HSPA5, SNTB1, FOXP1, AP3B1, AHNAK, TAF1D, NIPBL, CTNND1, NKTR, NPM1, SETD5, FNDC3A, RPS6KA3, YAP1, UBC, TMEM123, SPATA13,
TGFBR2, TTC3, SPRED2, BPTF, PERP, RASSF6, ITFG1, RPL36A, YWHAE, B4GALT5, DST, ZMYND8, PROX1, OGA, MORF4L2, GARS1, USP34, ASNS, PABPC1, TCF12, CANX, ZFAND3, ANKRD28, SMYD3, RICTOR,
ANKRD17, PUM2, SMURF2, MARCHF6, CCDC82, BRWD3, BRAF, CBFB, CTNNB1, SBF2, ZFR, APBB2, RPL4, POLR2A, BCAS3, TASP1, EIF4A1, CTDSPL, CEMIP2, ATRX, ARL6IP1, TMSB10, NFATC3, CD46, SENP5
